Gene set: CPC018 PHH 24H-nsc 632839 hydrochloride-10.0
Species: Homo sapiens
Database: Enrichr library LINCS L1000 Chem Pert
Set type: genes differentially expressed after treatment with a drug or compound
Resource: https://clue.io/

Up-regulated or higher (40):
- ADAM23 (ADAM metallopeptidase domain 23)
- AQP1 (aquaporin 1 (Colton blood group))
- ASXL2 (ASXL transcriptional regulator 2)
- ATP5F1E (ATP synthase F1 subunit epsilon)
- ATXN7L1 (ataxin 7 like 1)
- B3GALT1 (beta-1,3-galactosyltransferase 1)
- BNC1 (basonuclin zinc finger protein 1)
- CCHCR1 (coiled-coil alpha-helical rod protein 1)
- CD86 (CD86 molecule)
- CD8A (CD8 subunit alpha)
- CD8B (CD8 subunit beta)
- CPSF7 (cleavage and polyadenylation specific factor 7)
- CRB1 (crumbs cell polarity complex component 1)
- CRELD2 (CRELD disulfide isomerase 2)
- CUL3 (cullin 3)
- DHRS12 (dehydrogenase/reductase 12)
- DUSP7 (dual specificity phosphatase 7)
- ECHDC1 (ethylmalonyl-CoA decarboxylase 1)
- GTF2IRD1 (GTF2I repeat domain containing 1)
- GTF3A (general transcription factor IIIA)
- HCN2 (hyperpolarization activated cyclic nucleotide gated potassium and sodium channel 2)
- HEBP1 (heme binding protein 1)
- HHLA1 (HHLA1 neighbor of OC90)
- IFRD1 (interferon related developmental regulator 1)
- KPNA6 (karyopherin subunit alpha 6)
- LAX1 (lymphocyte transmembrane adaptor 1)
- LDLR (low density lipoprotein receptor)
- LHX2 (LIM homeobox 2)
- MAP3K12 (mitogen-activated protein kinase kinase kinase 12)
- NFIB (nuclear factor I B)
- NR0B1 (nuclear receptor subfamily 0 group B member 1)
- PACRG (parkin coregulated)
- PHGDH (phosphoglycerate dehydrogenase)
- PLEKHH3 (pleckstrin homology, MyTH4 and FERM domain containing H3)
- PPP2R5B (protein phosphatase 2 regulatory subunit B'beta)
- PTPRA (protein tyrosine phosphatase receptor type A)
- SIGLEC8 (sialic acid binding Ig like lectin 8)
- SPICE1 (spindle and centriole associated protein 1)
- TCTN3 (tectonic family member 3)
- ZBTB35 (zinc finger and BTB domain containing 35)

Down-regulated or lower (42):
- PPP2R3C (protein phosphatase 2 regulatory subunit B''gamma)
- BEX4 (brain expressed X-linked 4)
- ENPP1 (ectonucleotide pyrophosphatase/phosphodiesterase 1)
- COCH (cochlin)
- DTX2 (deltex E3 ubiquitin ligase 2)
- CACNA1I (calcium voltage-gated channel subunit alpha1 I)
- PPFIBP2 (PPFIB scaffold protein 2)
- AFF1 (ALF transcription elongation factor 1)
- TALDO1 (transaldolase 1)
- ADSL (adenylosuccinate lyase)
- DPT (dermatopontin)
- GNAT1 (G protein subunit alpha transducin 1)
- ATXN2L (ataxin 2 like)
- HTR3A (5-hydroxytryptamine receptor 3A)
- PCLAF (PCNA clamp associated factor)
- L1CAM (L1 cell adhesion molecule)
- NPAS1 (neuronal PAS domain protein 1)
- TANC2 (tetratricopeptide repeat, ankyrin repeat and coiled-coil containing 2)
- ITIH4 (inter-alpha-trypsin inhibitor heavy chain 4)
- CDC14B (cell division cycle 14B)
- MTHFD2 (methylenetetrahydrofolate dehydrogenase (NADP+ dependent) 2, methenyltetrahydrofolate cyclohydrolase)
- PAK1 (p21 (RAC1) activated kinase 1)
- CTTN (cortactin)
- HUS1 (HUS1 checkpoint clamp component)
- GOLGA1 (golgin A1)
- NOSIP (nitric oxide synthase interacting protein)
- DRAM1 (DNA damage regulated autophagy modulator 1)
- IFNW1 (interferon omega 1)
- TES (testin LIM domain protein)
- POU5F1P4 (POU class 5 homeobox 1 pseudogene 4)
- SLC2A6 (solute carrier family 2 member 6)
- MTMR7 (myotubularin related protein 7)
- MRPL24 (mitochondrial ribosomal protein L24)
- MAP2K2 (mitogen-activated protein kinase kinase 2)
- ARHGAP26 (Rho GTPase activating protein 26)
- APEH (acylaminoacyl-peptide hydrolase)
- CEP104 (centrosomal protein 104)
- ID2 (inhibitor of DNA binding 2)
- SCRN1 (secernin 1)
- NFATC4 (nuclear factor of activated T cells 4)
- EDDM3B (epididymal protein 3B)
- PTPN21 (protein tyrosine phosphatase non-receptor type 21)
